Organism: Homo sapiens
Source: Harmonizome dataset LINCS L1000 CMAP CRISPR Knockout Consensus Signatures
Set type: gene perturbation
Association: gene-gene associations by differential expression of gene A following perturbation of gene B
Measurement: gene expression by L1000 assay

Increased expression (247):
S100P, PAK1, LTF, CSRP3, CA2, ALOX5AP, ASNS, NQO1, CHAC1, NTRK2, PRKCA, RELB, GABRP, HSPA1A, PLCB1, CSTA, CXCL8, CXCL5, ASS1, MYBPC1, PSAT1, MT1X, SLC7A11, COG7, AKR1B10,
ATF4, ID3, MXI1, KYNU, PPARG, DHRS2, MAGEA3, ZDHHC6, MT1G, IL1RN, GPM6B, CYP1B1, CALB1, RNF167, KRT13, MT1H, ANXA1, MT1E, KPNA4, ALOX5, SPRR3, CEBPG, MT1HL1, SMCO4, MAL,
NFATC3, CHI3L1, SSBP2, SIRT3, SERPINB2, HSPD1, PRAME, HACD3, DKK1, WIF1, TMEM100, ACTA2, STC2, PDE4B, CDKN1A, TM4SF1, TRIM29, CCL20, CNTN1, SULT1C2, BCAT1, ETHE1, ATF3, DDX11, LGALS3,
SLC16A1, GCNT3, TPM4, BMP2, GUCY2C, KRT14, SH3GLB1, KRT17, PTPRZ1, PLAUR, GPRC5A, SLC2A5, CEACAM1, MS4A3, KLK11, ADAMTS5, MUC5AC, RALB, SOX9, ATP1A2, GATM, BIRC3, SET, CHD7, DDIT3,
HMOX1, PRPF4, TRIB3, COCH, GLUL, MMP12, ALDH5A1, FABP5, RBM34, MT1F, WNT5A, PRSS21, MT1M, CHPT1, SLPI, TSPAN8, ID1, CAPRIN1, FXYD3, DEFB1, SERTAD2, MMP7, ANK2, MAOB, ME2,
DAZAP2, AKR1C2, ALDH3B1, H2AC6, VEGFA, PEA15, NTS, NUDT4, PEG10, CYB5B, TGFB2, SLC39A4, PCOLCE2, LCP1, MGAM, CLNS1A, GLOD4, MT2A, TRIP6, CD74, IFRD1, GAB2, WAC, CRYAB, FOSL2,
GDI2, TP53I3, CHI3L2, PSCA, BCAS1, SLC4A4, INAVA, TARBP1, IL1R2, KRT5, DRC9, HS2ST1, MID1IP1, SERPINB5, LAMB3, KIF5C, INHBE, MAGEA1, ABCG2, SP140L, KCNJ16, TREM1, TFDP2, GAP43, HOMER1,
KRT15, EIF5, TNFSF9, CX3CL1, MAGEA12, RSL1D1, SLC1A5, MPO, BMAL2, GALNT12, RAB5C, POSTN, AZU1, OSBPL9, PLEKHB1, GPI, PTGES, ID4, STAM, IL2RG, RCAN1, POPDC3, FGF2, CHST11, SAMD9,
RBKS, CLEC5A, SIX2, WARS1, EYA2, NCF2, BMP4, PHLDA1, GFAP, MSMB, CREB3L1, BCL3, LYPD1, F3, LGALS13, KLK10, PSMD4, SOBP, TCP11L1, CYP24A1, AKAP12, DCLRE1C, SARS1, SLC6A14, CRABP2,
EGR1, GNA13, KRT16, ABI2, PTBP3, H1-0, ARNT2, TMPRSS4, BIK, GPD1L, PMP2, PARL, HSPH1, ADI1, EPB41L1, GSTP1, RAB11FIP1, GBP2, TIMM23, RNASET2, ELANE, P3H2

Decreased expression (250):
MAP7, DEGS1, GUCY1A1, CXCL14, ASPN, ESR1, RNASE1, MMP1, NNMT, THBS1, TMSB15A, ENPP1, HOPX, COMP, TSPAN4, CCL19, MBL2, MFAP5, GREM1, TSPAN13, FIS1, SERPINF1, HMGB3, NPY1R, FASN,
RGS5, SPINK2, PDGFRL, GAS1, LDOC1, SELENOP, LSM5, ARHGAP29, ZBTB20, GNAS, SPON2, SFRP4, ADGRG6, COL10A1, CALD1, RAMP1, TIMP3, UGT2B15, RBPMS, AMIGO2, ADH1B, ELOVL5, CPVL, NOTCH2NLA, AMACR,
REEP1, ERG, FRZB, DCPH1, PTK2, RPS4Y1, PHACTR2, ELK3, LXN, GNG11, SLC46A3, GAS6, PLXNC1, ADGRF5, NUSAP1, RAPSN, FILIP1L, RUFY3, LY6E, GNG10, CILP, UGT2B17, PCK1, CTSK, NINJ2,
CRIP2, TPSAB1, NVL, SLC3A1, SH3BGRL, SPARC, LOXL1, CCL21, JAM3, INSIG1, HOXC6, GZMK, LYN, DYNLL1, PLN, CROCCP2, PCLAF, POLR2L, CGA, SYNGR3, MMP9, CCNA2, FAM30A, SFRP1, MS4A6A,
DPYSL3, PROM1, PXDN, FSTL1, PDPK1, AQP1, TFF3, NUP210, MANSC1, CRHBP, SLC20A1, SEMA6A, NUDT11, ACKR3, NME3, ABCB1, CEL, BCHE, DAPK1, LAMP5, LAMB1, NPY, PTPN13, MAN2A1, NDUFB6,
ATP5ME, ATP5MG, CYP2B6, CD300A, FBLN2, ALDH1A1, TXNDC9, F2R, CHN2, ISYNA1, GUCY1B1, ATP8B1, PDLIM3, CLCA1, GALNT11, TNC, HS3ST2, C6, RAPGEF5, ZNF721, CXCL9, TYROBP, KCNE4, BAD, COBLL1,
SPARCL1, DNMT3B, CENPU, ITPR3, EFNB2, CRY1, LAMA5, ADRA2A, NANOG, TXNIP, CREBL2, SREBF1, NPM3, ZNF160, IGF1, AKR1B1, CCDC92, LGR5, RETREG1, SDC1, OGDH, WASHC3, JPT2, AKAP7, EML3,
APPBP2, TMBIM4, GPX3, PFDN4, FAM13A, PLCB3, MS4A4A, PLSCR4, RWDD1, VCAM1, LONP2, TSPAN12, DKFZP586I1420, FADS1, MYH11, COL18A1, COL6A2, COX7A2, THBS2, SLC29A1, CKS2, HMGB2, SLC25A6, AMD1, CDCA4,
MYLIP, NRGN, DNASE1L3, PTGIS, EPCAM, IMPA2, CD36, KLRK1, SMPDL3A, LGR4, C1QTNF3, ATP8A1, STK10, PRR11, APOD, SCD, NDUFB1, FBXW12, TFPI2, TOX3, IL13RA2, HELLS, LIMCH1, CDH11, TRAF5,
AHNAK2, DCN, CD320, NDUFB2, RPS6KA5, RBM3, HAUS2, KCNS3, SLC37A4, VPS13C, AEBP1, SIKE1, ECHDC3, ELOB, INSM1, SIDT2, CAMLG, ZNF329, TPRKB, MEIS1, CXCL12, FAM162A, TPPP3, PRC1, CPB1

Set: KLRB1
killer cell lectin-like receptor subfamily B, member 1. Natural killer (NK) cells are lymphocytes that mediate cytotoxicity and secrete cytokines after immune stimulation. Several genes of the C-type lectin superfamily, including the rodent NKRP1 family of glycoproteins, are expressed by NK cells and may be involved in the regulation of NK cell function. The KLRB1 protein contains an extracellular domain with several motifs characteristic of C-type lectins, a transmembrane domain, and a cytoplasmic domain. The KLRB1 protein is classified as a type II membrane protein because it has an external C terminus. [provided by RefSeq, Jul 2008] (NCBI Entrez Gene Database, 3820)
Link: https://ncbi.nlm.nih.gov/gene/3820
